Organism: Mus musculus
Source: Enrichr library Gene Perturbations from GEO
Set type: genes differentially expressed after knockdown, knockout, mutation or overexpression of the named gene
Resource: http://www.ncbi.nlm.nih.gov/geo/

Up-regulated or higher (206):
Cfp, Rpl29, Gimap6, Rtl6, 2010004M13Rik, Casp2, Eef1b2, Myl4, Snx8, Stk17b, mt-Cytb, Irag2, Cnr2, Bnip3l, Eef1g, Cmtr1, Atp1a1, Cd47, Kynu, Ubl3, Gm32819, Clta, Plgrkt, Slc25a5, Csrp2,
Serpina3g, Brms1, Ptpre, Tubgcp2, Rps9, AU020206, Rras2, Gm6988, Btla, Atp5pd, Uqcrh, Rps29, Rpl35, Mcl1, H3f3a, Slamf9, Gm4832, Rps19, Fcgrt, Aldh2, Arhgdib, Rps12-ps24, Ell3, Ppcdc, Cyb561a3,
Rtcb, Ffar2, Hcls1, Atp5f1b, Gpr34, Tuba1b, Actr3, S100a10, Arhgap4, Eef1a1, Rpl26, Grk2, Rpl38, Rps14, Clic4, Ifi30, Chchd10, Pfn1, Ifi47, Mzb1, Serpina3f, Klhl6, Luc7l3, Ndufa13, Cyp4f18,
Npm3-ps1, Immp2l, Rasgrp1, Cxcr4, Atp1b1, Dennd4a, Cxcr5, Ubl5, Rps8, Ndufa7, Armc3, Rps15, Rpl41, St6gal1, Helz2, Lgals3, S100a11, H2-Q8, Cyb5b, Erdr1x, Purb, Nme7, Rpl23, Zeb1os1, Jtb,
Cox4i1, Sesn1, Mif, Fam98a, Acly, Mtpn, Morc3, Elob, Degs1, Fth1, Mast3, Sfxn1, Coro1a, Vmn1r65, Hadhb, Rps27l, Cytip, Resf1, Ly6k, Arhgef18, Prdx1, Acss1, Esyt1, Tpm4, Nup210,
Rpl24, Rpl3, Rab26os, Ubxn1, Rpl12, Ifi27l2a, Kcnab2, Atp5mj, Psap, Atp5mf, Rpl7a, Rpl28, Taldo1, Gstt2, Imp3, Pou2af1, mt-Nd4, Snrnp25, Rnf44, Sms-ps, Chchd1, Ifi27, Herpud1, Gm10029, Ccr6,
Krtcap2, Plac8, Rps12, Rpl10a, Gpi1, Gapdh, Rpl39, Msh6, Cenpb, Supt4b, Gga2, Nsa2, Gm12816, Sell, Ppp2ca, Gpr18, Sem1, Tmem256, LOC432459, Lgmn, Gm6548, Sec13, Rps16, Lynx1, Cd37,
Cd2, Actb, Fcer2a, Prps2, Irgm1, Cotl1, Dgkd, Dynll1, Xlr4a, Gstp1, Tagln2, Pdia4, Rps2, Ly6d, Impdh2, Pdcd2l, Eif4a1, Hsd17b8, Rps7, Tram1, Dok3, Rps4x, Setd1b, Psme1, Tsc22d3,
Gimap7, Rpl27, Zfp511, Uqcc2, Eif1, Eif3f

Down-regulated or lower (394):
Grina, Irf2, Stt3b, Szrd1, Zfp36, Xbp1, Prkcb, Atg16l2, Med12, Tmod3, Dctn2, Ddx52, Calm3, Eif3l, Zxda, Tmem126a, Fxyd5, Srsf5, mt-Co2, Hsp90b1, Prr14, Cst3, Cox6c, Hnrnpc, Syvn1,
Rac2, H3c10, Ctsb, H3c14, Atp1b3, Copb2, mt-Atp6, Fgd2, Rabep2, Gm10052, Pold1, Dnajc7, Hvcn1, Stk24, Malt1, Cd19, B3gnt8, Cstb, Cd81, Eif4a3, Ptpn6, A830080H07Rik, Tmbim6, Csnk1g2, Rpl37,
Camta2, Tspo, Tax1bp1, Ubb-ps, Ppdpf, Psmb8, Zcrb1, Tmem254, Eif3k, Mapre1, Tbk1, Gpx1, Phactr4, Sh3bgrl3, Emp3, Rbm42, Ndufa6, Antkmt, Stap1, Tmbim4, Edf1, Tmem109, Ormdl3, Tnfrsf13c, Hnrnph1,
Arl8a, Ephx1, Ugcg, Mrps12, Fcmr, Suds3, H2ac7, Arglu1, Coxfa4, Chst3, H2-DMb1, Mark2, Rpl18, HIST1H2AP, Egr1, Cd22, Ptprcap, Lrp10, Ctsh, Ly86, H2ac12, Bcl6, Pcbp1, Gimap1, Hp1bp3,
Yeats4, B3gnt5, Rplp1, Wbp2, Glg1, Zfp362, Ywhaz, Elovl5, Itpr3, Bscl2, Rabac1, Nsmce1, Dusp1, Atp5f1d, Vps28, Crlf3, Sumo2, Itpr1, Dedd2, Zfp36l1, Rpp21, Ets1, Mrpl36, Sash3, Rnu6,
Hs3st1, Tpd52, Clec2d, Arhgap45, Sema4b, Hhex, Wbp11, Dynlrb1, Psmd4, Rpa1, Gm5801, Hmgn1, Klhl17, Hsd3b2, Rab11b, Sirt7, Cox6b1, Snn, Mgst2, Gpr171, Rn18s, Pgs1, Hmgn2, Sae1, Was,
Uqcr11, Lypla2, Fbxw5, Trim28, Ppp2cb, H2ac13, Spop, Ngdn, Zc3h12d, Rpn2, Scand1, Tmem147, Hat1, Mrps33, Zfand3, Hbb-bs, Rassf3, Ppp3cb, Myo1g, Gabarap, Cd79b, Ostf1, AI467606, Rps25, H2-DMa,
Sri, Il4i1, Pomp, Fkbp4, Uba52, Ubg, Psenen, Dnajb1, Sif1, Tubb5, Pfdn5, Dpm3, Nrm, Slc44a2, Aurkaip1, H2-D1, Gng10, Psmb1, Hsph1, Anapc16, Hbb-bt, Rps6ka1, Scd1, Atp10d, Klf2, Ypel3,
Cdv3, Prkd2, Vdac3, Rbm43, Acaa1a, Ptpn1, Ddx54, D8Ertd738e, Erp29, H2ac10, Pabpn1, Ftl1, Zyx, Map4k1, mt-Nd1, Rps26, Lmo2, Ly6e, Cd72, Cuedc2, H3c13, Nup62, Arpc3, Pank4, Pigq,
Maf1, Atp6v1d, Cyba, Cyth4, Fmnl3, Serinc3, Atp5mc3, Ly6a, Rpl36al, Rps10, Bcl7a, Psmc4, Cnn2, D6Mit97, Pgp, Atp6v0e, Atf4, Il27ra, Mrps7, Ubb, Cmtm6, Adprh, Apeh, Ralgps2, Evi2a,
Arf6, Lat2, Pnkp, Rnpepl1, Rps3a1, Stip1, Selenot, Iscu, Rasa3, Blk, Itm2b, Dusp2, Zc3h18, Higd2a, Zcchc7, Scamp2, Cd164, Junb, Gnptg, Tmem108, Gmfg, Tra2a, Hsf1, Sh2d2a, Uqcrc2,
Def6, Pwwp3a, Ube2k, Srpk3, Bcl11a, H2-Aa, Rpl34, Dtnbp1, Btg1, Plcg2, Txnip, H2-Ob, 1700030K09Rik, Hsp90ab1, Icam2, H2-T5, Rps11, Wbp1l, Rin3, Sdc4, Fos, Chordc1, Ptp4a2, Nudt16, Rpl32,
Klf6, Tmem200b, Neat1, Gak, Osbpl9, Dazap2, Gadd45g, Adnp, Atp6ap1, Lpar6, Bhlhe40, Slc35b1, Ppp4c, Tbcb, H2-Eb1, Rap1b, Rpl9, Otud5, Cbx7, Tk2, H2-DMb2, Csk, Hspa8, Sbk1, Ppp1r15a,
Arl6ip1, Nrros, Sh3bp2, Calm2, Cd55, Laptm5, Adgre5, Trir, Ppp1r18, Med30, Prr13, Tmsb10, Eeig1, Rps13, Cd82, Fam78a, Rmc1, H2ac15, Tapt1, Gm2a, B2m, Abhd17a, Retreg1, Myo9b, Rnf181,
Sdhaf1, Hba-a1, Bag1, H1f2, Rab5c, Trappc1, Marcks, Tbca, Mfn2, H2ac20, Dtx1, Tmem50a, Cd74, Napsa, Mrps18c, H3f3b, Mif4gd, Sec61g, Snx2, Polr1h, Prelid3b, 1110038F14Rik, Srgn, Shisa5, Mrps34,
Isy1, Trim26, Pisd-ps3, Jmjd6, Rnase6, Gpr183, Map3k1, H2-Ab1, Rps3, Zbtb22, Mknk2, H2ac22, Lbh, Cers2, Dennd3, Surf4, Sec11c, Lamtor4

Gene list: Trim28 Conditional KO in the B lineage mouse GSE34446 sample 3099
Study: GSE34446
